Organism: Rattus norvegicus
Source: Enrichr library DrugMatrix
Set type: genes differentially expressed in rat or human cells and tissues after a compound
Resource: https://ntp.niehs.nih.gov/drugmatrix/

Up-regulated or higher (303):
A2m, Acaa1b, Acaa2, Acadl, Acadm, Acadvl, Acat1, Ace, Acsl3, Acsl4, Adamts1, Aifm1, Akr1d1, Akr7a3, Alb, Aldh6a1, Amacr, Amfr, Ankrd13c, Apoa2, Apoo, Atf3, Atp5f1c, Atp5mc1, Atp5mc2,
Atp6v0b, Baat, Babam2, Bet1, Btf3, Btg2, C18h18orf32, C9, Ca3, Cbr4, Cct2, Cd302, Cdc42, Cdc50a, Cdh1, Cdo1, Cela1, Cfap20, Chka, Chpt1, Chst10, Churc1, Cib2, Cidea, Clk4,
Clpx, Cmbl, Cmc1, Commd6, Cox14, Csgalnact2, Cstb, Ctsl, Cxcl1, Cyb5a, Cyp1a1, Cyp1a2, Cyp2a2, Cyp2c6, Cyp3a18, Cyp3a23-3a1, Cyp51, Decr1, Depp1, Dnaja2, Dnajc15, Dnajc24, Dram2, Dusp5, Echs1,
Eef1b2, Ehhadh, Eif2s1, Eif2s2, Eif4a1, Eif4e, Emc2, Emc3, Enc1, Enpp2, Ephx1, Ephx2, Erlin1, Esd, Fabp1, Fabp7, Fcgrt, Fgf2, Fkbp11, Fos, G3bp2, Gadd45a, Gc, Gch1, Gchfr,
Gck, Gclc, Gclm, Gk, Glrx3, Glyatl2, Gnpnat1, Grpel1, Gsta2, Gstm1, Gstp1, Gstt3, Hadh, Hadhb, Herpud1, Hikeshi, Hmga2, Hprt1, Hsd17b10, Hsd17b2, Hspe1, Hypk, Ibsp, Id2, Idi1,
Ier2, Ifrd1, Il1a, Immt, Isca2, Itih4, Itpa, Ivd, Jun, Kcna2, Kgd4, Klf6, Kmt2b, Lage3, Ldha, LOC302085, Ltap1, Lurap1l, Mag, Mal2, Map2k5, Mcrip2, Mdh2, Me1, Memo1,
Mgat3, Mrpl14, Mrpl16, Mrpl17, Mrpl32, Mrpl41, Mrpl53, Mrpl9, Mrps23, Mrps30, Mrps33, Mrps35, Mrps7, Msrb1, Mtx2, Myc, Nae1, Napa, Naxe, Ndufa3, Ndufa5, Ndufb11, Ndufb8, Nedd8, Nfe2l2,
Nifk, Nlgn2, Nme2, Nop9, Nqo1, Nudt4, Nudt7, Nupr1, Orm1, Pabir1, Pacc1, Pck1, Pdcd2, Pdcd6ip, Pfdn1, Pfdn5, Pgcka1, Pnpt1, Pnrc1, Pold4, Popdc2, Ppa1, Ppcs, Ppp4r3a, Psat1,
Psma4, Psma5, Psma6, Psmb3, Psmb4, Psmb7, Psmd12, Psme4, Rab11a, Rab5if, Ran, Ranbp9, Rbis, Rdh11, Rdh16, Retreg1, Retsat, RGD1561181, RGD1564906, RGD1565157, Rnls, Rpl10, Rpl12, Rpl21, Rpl32,
Rpl35a, Rpp14, Rps10, Rps11, Rps17, Rps20, Rps3a, Rps8, Rpsa, Sar1b, Sdf2l1, Selenof, Selenoh, Sephs2, Serpina10, Serpina7, Sert1, Slc10a1, Slc19a2, Slc22a18, Slc25a25, Slc25a33, Slc38a2, Smad5, Sod1,
Ssr2, St3gal6, Stt3b, Sub1, Sult1e1, Swi5, Tacr1, Tbca, Tbce, Tceal8, Tfam, Tgoln2, Timm10, Timm23, Tm9sf2, Tmed10, Tmed7, Tmem126a, Tmem147, Tmem14c, Tmem205, Tmem208, Tmem223, Tmem256, Tmt1a,
Tnf, Tprkb, Tpsb2, Trappc6a, Tsku, Ttc1, Txn1, Uba2, Ube2b, Ubl3, Ugdh, UGT1A6, Ugt2b15, Uqcc2, Usp3, Usp33, Uxt, Vmp1, Vps29, Vps51, Washc3, Wdr11, Yipf1, Yrdc, Zfand6,
Zfp354a, Zfp36, Zfp36l1

Down-regulated or lower (297):
Abat, Abcb11, Abcc6, Acly, Acox1, Acox2, Acy1, Adh1c, Adhfe1, Adipor2, Agxt2, Ahcy, Ak3, Akr1a1, Akr1c14, Akt1, Alad, Alas2, Aldh3a2, Ang, Anpep, Apoa1, Apoa5, Apoc1, Apoe,
Arap1, Asgr1, Aspg, Tat, Atp5f1a, Atp5f1d, Avpr1a, Azgp1, Bmp1, Bri3, Bsg, C13h1orf115, C1qa, C1qb, C1qc, C1s, C3, C4bpb, Ca5a, Calm2, Carhsp1, Cavin3, Cbs, Ccdc47, Ccl6,
Cd74, Cdip1, Cfi, Cfl1, Cideb, Cisd3, Clp1, Cnpy3, Comt, Copb2, Cops9, Copz1, Cp, Cpb2, Cpn1, Cpq, Creg1, Csad, Csrp1, Ctdsp1, Cth, Ctsc, Ctsh, Ctss, Cxcl12,
Cxxc5, Cycs, Cyp2c11, Cyp2e1, Cyp2f4, Cyp4f6, Cyp7a1, Dcxr, Degs1, Dexi, Dgat2, Dhtkd1, Dio1, Dmgdh, Dnase1l3, Dpyd, Dpys, Ebp, Eci3, Eef2, Egfr, Ei24, Enpep, Etfb, Ethe1,
F10, F5, Fads1, Fahd1, Fasn, Fbp1, Fcna, Fetub, Fgb, Fmo1, Fmo5, Ftcd, Fth1, Furin, G0s2, G6pc1, Gamt, Gbe1, Gcgr, Gda, Gjb1, Glod5, Gls2, Glul, Gnmt,
Gsta3, Haao, Hal, Hao2, Havcr1, Hnrnpk, Hnrnpm, Hp, Hpn, Hrg, Hsd17b6, HSD3B, Hspa5, Hspa8, Icam1, Igfbp3, Insig2, Ip6k1, Irak1, Itih3, Jtb, Kank1, Kdelr1, Khk, Klc4,
Pnp, Klkb1, Kynu, Lamp2, Lcat, Ldhal1, Lhpp, Lipc, Litaf, Lman1, LOC120101643, LOC685548, Lrp1, Lsr, Macrod1, Mbl1, Mgat4b, Mgst1, Mpc1, Mpnd, Mpp1, Mpst, Mrfap1, Msmo1, Mst1,
Mtarc1, Mtarc2, Mxd4, Myh9, Ndufb10, Nherf1, Nipsnap1, Nit2, Nlrp6, Nnt, Nomo1, Nop53, Npc2, Npm1, Nr1h3, Nr1h4, Nsdhl, Nt5e, Nudt16, Oaf, Os9, Osgin1, P4hb, Pah, Papss2,
Pccb, Pdia4, Pemt, Pgam1, Pgk1, Pgrmc2, Phlda3, Pigr, Pklr, Plbd2, Plcg1, Plg, Plpp3, Pmpca, Pmvk, Pon2, Ppp1r3c, Prdx1, Prelid1, Prodh1, Prodh2, Prph, Psmd2, Pts, Pttg1ip,
Rarres2, Rbp1, Rdh7, Reln, RGD1565889, Rida, Rnase4, Rnf10, Rpl23, Rpl39, Rps19, Scp2, Sdc2, Sdhb, Selenbp1, Selenop, Selenow, Serpina11, Serpina3c, Serpina3m, Serpina3n, Serpind1, Serping1, Shfl, Shmt2,
Sigmar1, Slc22a7, Slc25a10, Slc27a2, Slc2a2, Slc37a4, Smim14, Smpd1, Snrnp25, Snw1, Sparc, Spp2, Srd5a1, Stac3, Stard10, Stat2, Stmn1, Sult1a1, Sult2a1, Sumo3, Taldo1, Tars1, Timm13, Tln1, Tm4sf4,
Tmed2, Tmed9, Tmem150a, Tmem176a, Tpcn1, Tpt1, Tram1, Trim28, Trir, Tsc22d1, Tst, Tubb4b, Upb1, Uqcrh, Use1, Usf2, Vkorc1, Vtn, Wbp1l, Xpo7, Xylb, Ybx1

Gene list: Eperisone-501 mg/kg in CMC-Rat-Liver-3d
